Organism: Homo sapiens
Source: Harmonizome dataset Tahoe Therapeutics Tahoe 100M Perturbation Atlas
Set type: drug perturbation
Association: gene-drug perturbation associations by differential expression of gene following drug perturbation
Measurement: gene expression by RNA-seq

Increased expression (100):
- TIMP3 (TIMP metallopeptidase inhibitor 3)
- PTMA (prothymosin alpha)
- MEF2A (myocyte enhancer factor 2A)
- TRIO (trio Rho guanine nucleotide exchange factor)
- MYH9 (myosin heavy chain 9)
- LMO7 (LIM domain 7)
- HSP90B1 (heat shock protein 90 beta family member 1)
- SQLE (squalene epoxidase)
- ENO1 (enolase 1)
- KRT17 (keratin 17)
- ANXA1 (annexin A1)
- HSP90AB1 (heat shock protein 90 alpha family class B member 1)
- PGK1 (phosphoglycerate kinase 1)
- OGA (O-GlcNAcase)
- SPAG9 (sperm associated antigen 9)
- RAI14 (retinoic acid induced 14)
- LMNA (lamin A/C)
- MTSS1 (MTSS I-BAR domain containing 1)
- ATP1B1 (ATPase Na+/K+ transporting subunit beta 1)
- SLC5A3 (solute carrier family 5 member 3)
- NAMPT (nicotinamide phosphoribosyltransferase)
- KDM3A (lysine demethylase 3A)
- SMG1 (SMG1 nonsense mediated mRNA decay associated PI3K related kinase)
- DSPP (dentin sialophosphoprotein)
- PLEC (plectin)
- COL17A1 (collagen type XVII alpha 1 chain)
- AHNAK (AHNAK nucleoprotein)
- ARL6IP1 (ARL6 interacting reticulophagy regulator 1)
- PTPRJ (protein tyrosine phosphatase receptor type J)
- HSPA5 (heat shock protein family A (Hsp70) member 5)
- ESYT2 (extended synaptotagmin 2)
- SH3PXD2A (SH3 and PX domains 2A)
- CANX (calnexin)
- TMSB4X (thymosin beta 4 X-linked)
- SCD (stearoyl-CoA desaturase)
- ABTB2 (ankyrin repeat and BTB domain containing 2)
- ABCA1 (ATP binding cassette subfamily A member 1)
- EZR (ezrin)
- FNDC3B (fibronectin type III domain containing 3B)
- KRT6A (keratin 6A)
- PPP1R15A (protein phosphatase 1 regulatory subunit 15A)
- KCNK1 (potassium two pore domain channel subfamily K member 1)
- KIF16B (kinesin family member 16B)
- GLYAT (glycine-N-acyltransferase)
- KMT2C (lysine methyltransferase 2C)
- UBE2H (ubiquitin conjugating enzyme E2 H)
- ERO1A (endoplasmic reticulum oxidoreductase 1 alpha)
- MSN (moesin)
- NPM1 (nucleophosmin 1)
- EHBP1L1 (EH domain binding protein 1 like 1)
- RPL3 (ribosomal protein L3)
- KRT14 (keratin 14)
- COPA (coat protein complex I subunit alpha)
- AOPEP (aminopeptidase O (putative))
- UBR5 (ubiquitin protein ligase E3 component n-recognin 5)
- SUCO (SUN domain containing ossification factor)
- HNRNPU (heterogeneous nuclear ribonucleoprotein U)
- RAB6A (RAB6A, member RAS oncogene family)
- H1-0 (H1.0 linker histone)
- SQSTM1 (sequestosome 1)
- USP9X (ubiquitin specific peptidase 9 X-linked)
- FHIP1A (FHF complex subunit HOOK interacting protein 1A)
- ALDH3A1 (aldehyde dehydrogenase 3 family member A1)
- B4GALT5 (beta-1,4-galactosyltransferase 5)
- SOD2 (superoxide dismutase 2)
- DYRK1A (dual specificity tyrosine phosphorylation regulated kinase 1A)
- PLEKHA1 (pleckstrin homology domain containing A1)
- NAB1 (NGFI-A binding protein 1)
- NECTIN4 (nectin cell adhesion molecule 4)
- MXI1 (MAX interactor 1, dimerization protein)
- NCOA3 (nuclear receptor coactivator 3)
- SLC45A4 (solute carrier family 45 member 4)
- ARFGEF2 (ARF guanine nucleotide exchange factor 2)
- FAM13A (family with sequence similarity 13 member A)
- MARCHF6 (membrane associated ring-CH-type finger 6)
- KIAA1217 (KIAA1217)
- DOK5 (docking protein 5)
- RNF145 (ring finger protein 145)
- DENND4C (DENN domain containing 4C)
- NUMA1 (nuclear mitotic apparatus protein 1)
- MDM2 (MDM2 proto-oncogene)
- HELZ (helicase with zinc finger)
- LGR4 (leucine rich repeat containing G protein-coupled receptor 4)
- TFG (trafficking from ER to golgi regulator)
- CSDE1 (cold shock domain containing E1)
- FOXO3 (forkhead box O3)
- SRRM2 (serine/arginine repetitive matrix 2)
- HSPA8 (heat shock protein family A (Hsp70) member 8)
- GRB10 (growth factor receptor bound protein 10)
- CAMK2D (calcium/calmodulin dependent protein kinase II delta)
- DSCAM (DS cell adhesion molecule)
- GOLGA4 (golgin A4)
- KLF6 (KLF transcription factor 6)
- UBA6 (ubiquitin like modifier activating enzyme 6)
- PDIA3 (protein disulfide isomerase family A member 3)
- HDLBP (high density lipoprotein binding protein)
- PRRC2C (proline rich coiled-coil 2C)
- TNIP1 (TNFAIP3 interacting protein 1)
- FNIP1 (folliculin interacting protein 1)
- XPO1 (exportin 1)

Decreased expression (100):
- NDRG1 (N-myc downstream regulated 1)
- CD55 (CD55 molecule (Cromer blood group))
- FLNB (filamin B)
- DOCK5 (dedicator of cytokinesis 5)
- PALM2AKAP2 (PALM2 and AKAP2 fusion)
- GAPDH (glyceraldehyde-3-phosphate dehydrogenase)
- BCL2L1 (BCL2 like 1)
- POTEF (POTE ankyrin domain family member F)
- MT2A (metallothionein 2A)
- GPRC5A (G protein-coupled receptor class C group 5 member A)
- ITGA2 (integrin subunit alpha 2)
- RIN2 (Ras and Rab interactor 2)
- CD44 (CD44 molecule (IN blood group))
- OSMR (oncostatin M receptor)
- ITGBL1 (integrin subunit beta like 1)
- MAML2 (mastermind like transcriptional coactivator 2)
- DPYD (dihydropyrimidine dehydrogenase)
- RASAL2 (RAS protein activator like 2)
- SLCO4A1 (solute carrier organic anion transporter family member 4A1)
- RPS21 (ribosomal protein S21)
- CDK6 (cyclin dependent kinase 6)
- PHLDA1 (pleckstrin homology like domain family A member 1)
- FOSL1 (FOS like 1, AP-1 transcription factor subunit)
- SIPA1L3 (signal induced proliferation associated 1 like 3)
- CMIP (c-Maf inducing protein)
- NTSR1 (neurotensin receptor 1)
- HMGA2 (high mobility group AT-hook 2)
- NRG1 (neuregulin 1)
- ST3GAL6 (ST3 beta-galactoside alpha-2,3-sialyltransferase 6)
- VCL (vinculin)
- LUZP1 (leucine zipper protein 1)
- IL1RAPL1 (interleukin 1 receptor accessory protein like 1)
- LAMA5 (laminin subunit alpha 5)
- KIAA0040 (KIAA0040)
- DCBLD2 (discoidin, CUB and LCCL domain containing 2)
- IMMP2L (inner mitochondrial membrane peptidase subunit 2)
- BCAR3 (BCAR3 adaptor protein, NSP family member)
- SMYD3 (SET and MYND domain containing 3)
- DDAH1 (dimethylarginine dimethylaminohydrolase 1)
- ID1 (inhibitor of DNA binding 1)
- DDX60L (DExD/H-box 60 like)
- FRMD5 (FERM domain containing 5)
- CDCP1 (CUB domain containing protein 1)
- FOXO1 (forkhead box O1)
- ARHGAP29 (Rho GTPase activating protein 29)
- HLA-B (major histocompatibility complex, class I, B)
- DUSP4 (dual specificity phosphatase 4)
- CYB5R3 (cytochrome b5 reductase 3)
- ITGA3 (integrin subunit alpha 3)
- CRIM1 (cysteine rich transmembrane BMP regulator 1)
- IFITM1 (interferon induced transmembrane protein 1)
- ACTN4 (actinin alpha 4)
- HIVEP3 (HIVEP zinc finger 3)
- IGFBP4 (insulin like growth factor binding protein 4)
- IFI6 (interferon alpha inducible protein 6)
- EFHD2 (EF-hand domain family member D2)
- PLAT (plasminogen activator, tissue type)
- MAP4K4 (mitogen-activated protein kinase kinase kinase kinase 4)
- HELZ2 (helicase with zinc finger 2)
- HM13 (histocompatibility minor 13)
- HSD17B2 (hydroxysteroid 17-beta dehydrogenase 2)
- EGR1 (early growth response 1)
- RPS19 (ribosomal protein S19)
- SOX7 (SRY-box transcription factor 7)
- LRRC8A (leucine rich repeat containing 8 VRAC subunit A)
- NCEH1 (neutral cholesterol ester hydrolase 1)
- IGF2 (insulin like growth factor 2)
- ADAMTS16 (ADAM metallopeptidase with thrombospondin type 1 motif 16)
- ETS1 (ETS proto-oncogene 1, transcription factor)
- TNS4 (tensin 4)
- JAG1 (jagged canonical Notch ligand 1)
- THSD4 (thrombospondin type 1 domain containing 4)
- LAMC2 (laminin subunit gamma 2)
- CNTNAP3 (contactin associated protein family member 3)
- PODXL (podocalyxin like)
- TXNRD1 (thioredoxin reductase 1)
- RIGI (RNA sensor RIG-I)
- SMAD3 (SMAD family member 3)
- SH3BGRL3 (SH3 domain binding glutamate rich protein like 3)
- EFNA5 (ephrin A5)
- S100A10 (S100 calcium binding protein A10)
- EPHA2 (EPH receptor A2)
- ASAP2 (ArfGAP with SH3 domain, ankyrin repeat and PH domain 2)
- BMAL2 (basic helix-loop-helix ARNT like 2)
- RPS13 (ribosomal protein S13)
- IFITM3 (interferon induced transmembrane protein 3)
- ANTXR2 (ANTXR cell adhesion molecule 2)
- FUT8 (fucosyltransferase 8)
- SLTM (SAFB like transcription modulator)
- ACTG1 (actin gamma 1)
- NEK7 (NIMA related kinase 7)
- RPS23 (ribosomal protein S23)
- SRGAP1 (SLIT-ROBO Rho GTPase activating protein 1)
- CAPRIN2 (caprin family member 2)
- ANKRD28 (ankyrin repeat domain 28)
- DPYSL2 (dihydropyrimidinase like 2)
- PPFIBP1 (PPFIB scaffold protein 1)
- LDLR (low density lipoprotein receptor)
- SLC25A37 (solute carrier family 25 member 37)
- ADAMTS6 (ADAM metallopeptidase with thrombospondin type 1 motif 6)

Gene set: Pitavastatin (Calcium)_Hs 766T
Pitavastatin (Calcium) perturbation in Hs 766T cell line (Tahoe Therapeutics)
